Gene list: Deciphering H3K4Me3 Broad Landscapes GSE71238 1
Species: Homo sapiens
Database: Enrichr library RNAseq Automatic GEO Signatures Human
Study: GSE71238
Set type: genes differentially expressed between conditions of a GEO RNA-seq study

Up-regulated or higher (250):
AASS, ABCA2, ABCA8, AC023283.1, ADAMTS4, AIF1L, AMER2, AMOTL2, ANKRD13A, ANLN, ANP32B, ARHGAP23, ARHGEF10, ARHGEF37, ASPA, ATP10B, ATP11A, BCAS1, C10orf90, C1orf198, C21orf91, CAPN3, CARNS1, CBR1, CCP110,
CD22, CDC42EP1, CDH19, CDK18, CECR2, CERS2, CHADL, CHD7, CLDN11, CLDND1, CLIC4, CLMN, CNDP1, CNP, CNTN2, CNTNAP4, COL4A5, CPM, CPNE2, CREB3L2, CREB5, CRYAB, CRYBG3, CTNNA3, CYTH1,
DAAM2, DBNDD2, DENND5A, DIP2B, DNAH17, DOCK1, DOCK10, DOCK5, DPYD, EFHD1, EFS, ENPP2, EPN2, ERBB3, ERMN, EVI2A, FA2H, FAM107B, FAM124A, FAM222A, FAXDC2, FGF1, FMNL2, FNBP1, FOLH1,
FOXN2, FRMD4B, FRYL, GAB1, GAB2, GALNT6, GJB1, GLDN, GLIPR2, GLTP, GOLGA7, GPR37, GPSM2, GREM1, GSN, HHIP, HIP1, HIPK2, HSPA2, ICOSLG, IPO13, ITGA2, JAM3, KCNH8, KCNJ2,
KEL, KIAA1755, KIF13A, KIF13B, KIF6, KLK6, LAMP2, LAYN, LDB3, LGR5, LHPP, LITAF, LPAR1, LRP2, LRRC63, MAG, MAGT1, MAL, MAN2A1, MAP4K4, MAP6D1, MAP7, MARCKSL1, MBP, MEGF10,
MINDY1, MOBP, MOG, MRPS31P5, MTUS1, MVB12B, MYO1D, MYO1E, MYO9B, MYRF, NASP, NDE1, NDRG1, NEK3, NIPAL4, NKX6-2, NPC1, OLIG2, OPALIN, OTUD7B, P2RX7, PADI2, PAQR6, PARP4, PCSK6,
PDE6B, PDE8A, PHLDB1, PIEZO2, PIP4K2A, PLAAT3, PLD1, PLEKHB1, PLEKHG3, PLEKHH1, PLLP, PLP1, PLXNB3, POPDC1, PPFIBP2, PPP1R14A, PPP2R3A, PREX1, PRIMA1, PRR18, PRR5L, PRRG1, PSEN1, PTPDC1, PXK,
QKI, RASGRP3, RASSF2, RBPJ, RDX, REEP3, RFFL, RHOU, RNASE1, RP11-404G16.2, RTKN, S1PR5, SCD, SELENOP, SEMA4D, SEMA6A, SEPTIN10, SEPTIN4, SERINC5, SFRP1, SH3BP4, SH3D19, SH3TC2, SHROOM4, SLAIN1,
SLC31A2, SLC44A1, SLC45A3, SLC5A11, SLCO1A2, SLCO3A1, SLF2, SOX10, SPATA13, SPP1, ST18, SUN2, SYNE3, SYNJ2, TANC1, TCF12, TCP11L2, TF, TFEB, TGFA, TJAP1, TMC7, TMCC3, TMEM144, TMEM165,
TMEM235, TMEM63A, TMEM98, TMTC2, TP53INP2, TP53TG5, TRIM59, TTYH2, TYMS, UGT8, UNC5B, USH1C, USP54, VAMP3, VEZF1, VRK2, WASF2, WHRN, WIPF1, ZBED3, ZCCHC24, ZDHHC20, ZDHHC9, ZEB2, ZNF536

Down-regulated or lower (250):
TAFA2, ST6GALNAC5, GRIA2, ASS1, GALNT18, COL5A2, PRKAA2, AMACR, STEAP2, PRMT8, AKAP5, TSPAN13, SHANK2, KCNQ4, PAM, CHRM3, SLC4A10, DAPK1, NOS2, RGS7, ACTC1, RNF180, PDE1B, LAMP5, ERICH3,
CACNA1C, NCEH1, CLVS1, ZNF804A, RASGRF2, SLIT2, RFX3, PTPN5, KIAA0319, TENM2, PTPN3, PRKG2, ENTPD3, CDH8, BSCL2, GABRA4, ELMOD1, FBXO33, TPM1, PREP, DIAPH2, KCNC1, ABCD2, GLRA3, ZFPM2,
GRM7, OLFM3, NIPAL2, SLC6A7, CLVS2, NOL4, KIAA1549, ASTN1, ANO5, CRACDL, PIP5K1B, PLK2, STXBP5L, EPHA6, SPTB, CNTNAP2, NRG3, HOPX, STAT4, MRTFB, PFKM, MYO1B, OTOGL, NTNG1, GULP1,
CUX2, CACNB2, GRM5, ANXA11, LIN7A, ADCYAP1, NECAB2, SLITRK4, GRB14, CYP1B1, NEK10, CTXN3, CERK, C11orf87, KITLG, GPR22, PDK3, THBS1, NR3C2, PKNOX2, KCNIP2, ATL2, ADGRL2, LRRC2, KALRN,
IQCJ, FHL1, LAMB1, PTPRG, TIAM2, ATRNL1, RIMS3, SRSF12, SGPP2, SLC12A5, SIPA1L1, RELN, NRXN1, ABHD2, ABLIM2, PAK6, C2CD5, NTRK3, ACTL6B, FGF14, ALOX12B, TSPYL2, JPH4, TESPA1, CBLN2,
PDE4D, GPR19, FNDC9, PDE7B, LANCL3, HOOK1, MAPK10, HUNK, SPATS2, NT5DC3, CNTN5, NYAP2, NBEA, KCND3, MAST4, ARHGAP32, GABRG2, HAPLN4, CYP4X1, CDS1, DRP2, VWC2, SCN1A, SRRM4, CAMK1D,
TMOD1, SLC9A7, KCNS1, ZNF204P, MAN1A1, CNTNAP5, PHTF1, CAMK1G, WDR17, BICC1, B3GALT1, FRZB, SYNE1, RGS6, FAM78B, RCN1, DGKB, NR2F2, KLF12, LRFN5, FAM13A, BMAL1, RASD2, HS6ST2, GABRB2,
OSBPL6, PLXNA4, IGSF3, ZBTB45P1, SNRK, XK, RASAL2, BABAM2, KCNG3, MED12L, WIPF3, KCND2, TRERF1, PTPRQ, SV2C, NHS, GPR83, PKP2, R3HDM1, NCR3LG1, SCN8A, ABTB3, FLRT2, PTPRO, DLGAP2,
KCNT2, FRY, EPHA3, STYK1, SDK1, CIT, LRRTM4, KCNIP4, DDX25, SUSD5, LRRK2, SLC44A5, ZDBF2, KSR2, PCDH8, THRB, CDH18, CDR2, CDC7, GABRA2, GGA2, DNAJC5G, RARB, MCF2, EPHA4,
KCNQ5, GRM1, SYBU, FHOD3, CNTN3, KCTD16, CNKSR2, IGFBP4, PTGFRN, NAP1L2, UNC5D, EPB41L4B, CSMD3, GABRB1, FAT3, MEF2C, NDST3, ANKRD20A2P, ADARB1, GRIA4, RBP4, TSC22D1, FAM110B, ACTN1, PPARGC1A
